# ZNF226

Organism: Homo sapiens
Source: CM4AI KOLF21J CRISPRi Gene Perturbation Atlas, Harmonizome

Up-regulated genes (235):
A1CF ACAN AKAP14 AKR1B15 ALKBH8 AMDHD1 ANGPTL8 ANXA10 APEX1 APOBEC3G APOC4 AQP8 ARPP21 ARSF ART1 ASIC3 ATP2B4 AWAT1 BATF BBS2 BCL2A1 BGLAP C17orf100 C20orf204 CA6
CAB39 CACNG3 CAPN14 CAVIN2 CBLIF CCL5 CCP110 CD180 CELA1 CELA2A CFHR4 CFP CHAD CHI3L2 CHRNG CHUK CIMIP2B CLCF1 CLDN16 CLDN34 CLEC20A CLEC2A CLEC7A CNKSR3 COX7A1
CROCC2 CRX CRYGA CSF1R CSTF2 CTSS DAW1 DEFB106B DHCR24 DIPK2B DLX2 DNAAF1 DNAL4 DNASE1L2 DOK2 DRC10 DTX3 DUOX2 EFCAB3 EFCC1 ELK1 ENDOV EPB42 EPPIN EQTN
EXOC6B FAM167A FAM20B FAM237A FAM3D FARS2 FGF21 FGL2 FIBIN FPR3 FSHR FUT6 G6PC1 GALNT1 GALNT15 GALR2 GALR3 GAPDHS GCKR GDNF GFI1B GGT5 GIMAP4 GIMD1 GNG12
GPR55 GPRC5A GRIA2 GRK4 GUCY1A1 H3C13 H4C15 HAO2 HAPLN2 HIC1 HKDC1 HS6ST2 ICOSLG IFNE IL37 IL4I1 ISLR2 ITGA8 KCNK16 KCNK4 KHDC3L KLHL35 LAMB4 LDLRAD2 LGALS2
LHX5 LILRB3 LILRB5 LMOD2 LOC122526780 LOC122539214 LRRC73 LTO1 LY96 LYPD6 MAMLD1 MICU3 MINDY4B MOBP MPIG6B MUC13 MUC5B MUCL3 MYPN NAPSA NEK6 NIBAN3 NMUR1 NPIPB9 NPPB
NR1I3 NRAP NRF1 NT5C1B NTM NXPE1 OLAH OR10A4 OR11A1 OR2AG1 PCDH12 PCDH8 PCDHA2 PCDHAC2 PCDHB9 PCDHGA3 PCDHGB2 PECAM1 PGA5 PKNOX1 PLCXD3 PLD5 PLIN4 PLPP4 PODXL2
POTEE PRAM1 PRELP PROB1 PRSS41 PTGS1 PTTG2 PXDC1 RAD51AP2 RGPD4 RIPPLY2 RSAD2 SALL1 SCGB1A1 SCNN1G SGCA SH3GLB2 SHCBP1L SIM1 SIX1 SLC10A5 SLC22A13 SLITRK1 SMPD3 SPATA25
SPRR2A SRD5A2 STIM2 STRA8 SYCP2 SYT5 TAF1D TBC1D28 TCEA3 TEX38 TFAP2A TGM7 THAP3 TMEM191B TMEM225B TNFRSF1B TSGA13 TSPYL6 TTC24 TUBA3E TUBA4B TUBB1 UBE2J1 UBE2QL1 UGT1A1
VNN2 VPS13D VPS26B VWA5B1 VWA7 WNT5B ZC2HC1A ZDHHC14 ZNF132 ZNF843
